Set: Exhaustion-Associated Tumor-Infiltrating Ot-I P14 GSE93006 1
Species: Mus musculus
Database: Enrichr library RNAseq Automatic GEO Signatures Mouse
Study: GSE93006
Set type: genes differentially expressed between conditions of a GEO RNA-seq study

Up-regulated or higher (250):
Rtn4rl1, Ypel3, Ltb, Lrrc75b, Eya2, Mov10, Axin2, Ube2l6, Trim65, Parp10, Trdc, Lilrb4a, Pou6f1, Dtx1, Tnfrsf26, Irf7, Ripor2, Usp48, Shisa5, Zfp36l2, Gm11346, Fcer1g, Cmpk2, Madd, Rab37,
Hectd3, Ear2, Txnip, Tcp11l2, Cln3, Arhgap26, Mx1, Trav14-1, Stat1, Lgals8, Gm20431, Irgm1, Ddit3, Acvr1b, Slc36a1, Ldlrap1, Icosl, Dusp7, Rtp4, Arhgap4, Cd86, Tgtp2, Pilrb1, Galnt10, H2-Q4,
Rnf213, Znrf1, Rxra, Klf3, Chd3, Slamf8, Ifngr2, Zbp1, Daxx, H2-K1, Oplah, Lyz2, Sema4a, Nod1, Rnf166, Parp12, Bcl2, Sit1, Rusc1, Adgrg5, Il7r, Klf2, Nbeal2, Tpst2, Arhgef18,
Baiap3, F2rl1, Rasgrp2, Tmem140, Pvr, Rsad2, Itgb7, Adam19, H2-Q6, Xaf1, Pglyrp2, Myadm, Ptk2b, Insl6, Tha1, Ptpre, Acp5, Slc25a28, Trgc2, Abcg1, Vps37b, Trbv20, Fgl2, Hcst, Il12rb2,
H2-T10, Irgm2, Armc7, Oasl1, Pygl, Rasa3, Ifit3, Tcn2, Uba7, Abhd14b, Trim12a, Atp2b4, Phf1, Ifi47, Gpr132, Neurl3, Tbc1d22b, Ifi213, Adcy7, Ptafr, Ski, Gimap3, Arl4c, Sorl1, Irf1,
Rigi, H2-Q10, Mmp16, Phf11c, Ifngr1, Helz2, AB124611, Tifab, Zcchc24, Grk3, Id2, Cish, S1pr1, Prmt2ip, Gpr55, Fbxl20, Mettl17, Tecpr1, Hid1, Slco3a1, Igtp, Gm12250, Fam78a, Zfp652, Kbtbd11,
Gramd2b, Ifit1, Ly6c2, H6pd, Smad7, Dhx58, Samhd1, Rtl5, 4930523C07Rik, Prex1, Grap2, Evl, Irf9, Gramd1a, Rasal3, Tor3a, Fcgr4, Ifitm1, Ifi208, Rcbtb2, Trim34a, Ifit1bl1, Ccl5, Zfp683, Foxo3,
Gbp8, St3gal6, Lilrb4b, Unc93b1, Tbc1d10c, Il18bp, Niban2, Cxcl10, Arid5a, Apol7e, Plec, Entrep3, Izumo4, Cxcr3, Tgtp1, Ppp1r9b, Ifitm3, Trgv2, Oasl2, Znfx1, Cdh1, Grina, Flot1, Gigyf1, Nlrc5,
Crim1, Trafd1, F2r, Smad3, Arhgef1, Smpd5, Fam117a, Gm15459, Itpr2, Sdc3, Abi3, Rflnb, Mxd1, Oas2, Atp10d, Trbv13-3, Zfp263, Zbtb4, Itgax, Pde2a, Mfng, Slc25a45, Arrb2, Arsa, Itpr3,
Nfam1, Clec4e, P2ry13, Ctla2a, Gng2, Asb2, H2-Q7, Slfn1, Pik3r5, Gngt1, Stat2, Pik3cd, Isg20, Orai2, Il1b, Cbx7, Cd7, Usp18, Treml2, Pag1, 1600014C10Rik, Card6, Rarg, Slfn5, Slc12a7

Down-regulated or lower (250):
Ahcy Akap19 Alcam Ankle1 Anp32b Arhgap19 Arhgdig Arhgef9 Arl14ep Asns Aunip Aurkb BC030867 Bcat1 Bcl2l11 Bcl6b Birc5 Bub1b Ca12 Cacna1s Casp3 Ccdc184 Ccl3 Ccl4 Ccna2
Ccnb1 Ccnb2 Ccne1 Ccnf Ccr8 Cd200 Cd59b Cdc25c Cdc45 Cdc6 Cdca3 Cdca7 Cdca8 Cdk1 Cdv3 Cenpa Cenpp Cenpu Chek1 Chst2 Ckap2 Ckap2l Cks1b Clspn Cnih2
Crtam Cxcl13 Cyth3 Dhcr24 Cit Dhfr Dlgap5 Dnmt3a Dnph1 Dtl Dusp4 E2f8 Ect2 Egr2 Eme1 Eno3 Ephx1 Epop Espl1 Etv4 Exo1 Ezh2 Fignl1 Fosl1 Foxm1
Rgs16 Gen1 Gpm6b Grhl1 Gtse1 Gucy1a1 Gucy2e H2az1 H2bc11 H2bc8 H3c3 Hells Hivep3 Hspa4 Iars1 Idi2 Ifng Igfbp7 Ighd Il1rl1 Il2ra Incenp Ipo5 Irf4 Irf8
Itih5 Kcnk10 Kif11 Kif20a Kif2c Kif4 Klrh1 Klri2 Knstrn Kntc1 Kpna2 Kpnb1 Lad1 Lag3 Lclat1 Lig1 Lratd1 Lyar Mad2l1 Map9 Mastl Mcm10 Mcm3 Mcm5 Mcm7
Melk Mlf1 Mmd Morn2 Mtfr2 Mthfd1 Mthfd2 Myb Mybl2 Ncapd2 Ncaph Ncs1 Ndc1 Nefh Neil3 Nek2 Nolc1 Npas4 Npm1 Nr4a2 Nr4a3 Nrgn Nrn1 Nsl1 Nuf2
Nup133 Nusap1 Orc6 Oxct1 Pa2g4 Pabpc4 Parpbp Pask Pclaf Pcna Pdcd1 Pecr Penk Perp Pes1 Phactr2 Pkp4 Pla1a Plek Plk1 Poc1a Pola1 Pou2af1 Ppat Prelid2
Prep Prr11 Psat1 Psmd7 Ptma Ptpn11 Ptpn3 Ptpn5 Ptprk Pxmp2 Rab39b Rasgef1a Rcc1 Rgs8 Rnaseh2b Rnf26 RP23-220F20.2 Rrm1 Rrm2 Sema4c Serpinb6b Serpinb9 Serpine2 Sgo1 Sh3rf1
Slc17a6 Slc25a13 Slc2a6 Slc30a3 Slc43a3 Slc7a1 Spag5 Spdl1 Spin4 Spry1 Srgap3 Stil Stmn1 Sumo3 Syna Synpo Tacc3 Tcp1 Tfdp1 Tfrc Tg Ticrr Tipin Tmpo Tnfrsf4
Tnfrsf8 Tnfrsf9 Tnfsf11 Tnfsf4 Top2a Tox Tpx2 Trbv12-1 Trip13 Troap Ttk Tuba1b Tyms Ubash3b Ube2c Uhrf1 Ung Wdr12 Xcl1 Rad51 Ybx1 Ybx3 Ywhae Zbtb32 Zc3h12d
